KAT6A
Homo sapiens, CM4AI KOLF21J CRISPRi Gene Perturbation Atlas, Harmonizome

Up-regulated genes (248):
LRRC61, MOGAT3, ACY1, DGUOK, MFAP5, CHRNB3, PRAP1, FPR1, FGD6, ROR1, ZBTB16, KCNA4, MTMR11, SLITRK3, CX3CR1, COPA, HK3, LURAP1L, SYT15, THYN1, ANO9, PADI3, EXOC1L, FBXO47, SUV39H2,
GJB3, AANAT, CITED1, TBPL2, SDSL, KLK6, LST1, GNRH2, BDH2, RFX6, GDF11, CLDN16, NSA2, SLC32A1, COMMD3, GPBP1L1, TAF9B, SP5, PGR, ADCY4, CYP26B1, PPP1R14C, GTPBP10, GOSR2, PLIN1,
PLEKHG5, TXNDC2, RAET1G, SACK1A, SAXO3, SFTA2, ANKRD62, HLF, CABS1, GJA10, CPLX1, TNMD, NWD1, RASAL3, SRP9, CSAG3, C3orf85, TMEM72, GLCCI1, ITIH4, LGI1, PRR15L, GATA6, ACTR3C, PTGER4,
NXPE1, SLC17A8, KCNK7, CFL2, SETSIP, TLR7, LONRF3, JAML, CD55, IL1R2, CDK5RAP2, TMEM89, LMOD3, NKX2-4, TNFSF10, TTC9B, HK2, DRD3, TNFSF8, ERICH1, BIRC3, CMTM2, PRDM1, LYAR, FNDC8,
TCP11X2, MROH2A, CYP2A13, NOL6, GARIN5A, ADCY6, SYCP1, CSF3R, PEAK3, ADAM8, ZNF829, CBLB, RAB41, SIAH2, ZBED6, KIF19, C10orf67, METTL13, PECAM1, LRRN4CL, NPPB, HTR3D, SLC25A31, CRYGB, THSD8,
CTAGE4, RNF133, CXCR5, DENND5B, KNL1, ZNF677, XPNPEP1, HSPA1B, HES3, HHIPL2, PPBP, TAS2R46, ACCSL, LSMEM2, CARD6, DFFB, CD68, A2M, SLC25A51, CFAP100, SDK2, GDF10, TIMCC, C11orf91, LRRC70,
MC1R, CD8A, PLA2G2C, LHX5, CPB2, TRPC7, TIGD3, EPOP, SPNS2, MBTPS1, RSPH10B, FGF4, AGBL4, PKP1, NCR3, UTP4, KCNE1, TSHR, TGM6, AKT1S1, MILR1, ACACB, SPAM1, TGFBR3, TRPM5,
MRC1, ASIC3, OR11A1, ADAM7, B3GNT6, FAM209B, TACSTD2, MYH15, SLC10A4, QPCT, SVEP1, DDIT4, NLRP4, HORMAD2, CEP192, G6PC1, ZNF530, POTEJ, MZB1, IPO11, KCNA6, WFIKKN2, TPPP, ARF5, MEIS1,
LRRC63, IFNL4, F2, PIGZ, ECD, AKR1B15, HSPB9, IRX5, BHLHA9, OR2A12, NAIP, EXOSC9, GCSAML, DNAJC22, PIRT, DOCK1, CFI, LRRC15, LRRC55, ACAP3, GC, IL5, LRRC73, FST, ZIM2,
SEMA3G, CHRM1, SUN2, HEXA, OR1L6, TRADD, OR8A1, RGL4, KRT222, KCTD4, BBS1, MROH5, RPGRIP1, MINDY4B, GYPB, GK3, TOP2B, KCNE2, SMIM22, OLIG1, SHOX2, NECAP1, ICOS
